Organism: Homo sapiens
Source: Enrichr library LINCS L1000 Chem Pert Consensus Sigs
Set type: genes differentially expressed after treatment with a drug or compound
Resource: https://maayanlab.cloud/sigcom-lincs/#/Download

Up-regulated or higher (247):
A2M, ACTC1, ACTN4, ADAM10, ADAMTS1, ADGRE5, AKAP12, AKR1C3, ALDOB, ANGPT1, ANKRD27, ANXA1, APOB, AQP3, ARMCX1, ARMCX6, ATP2A2, CA12, CAPN6, CAPNS1, CASP2, CCDC86, CDC20, CEACAM1, CEBPG,
CEP57, CFDP1, CHI3L2, CHPT1, CHRDL1, CHST11, CHST2, COG7, COL6A1, COL9A2, COL9A3, COLGALT2, CRELD2, CRYAB, CSTA, CTPS1, CX3CL1, CXCL12, CXCL13, CXCL2, DEFA5, DKK1, DNASE1L3, DNM1L, DRC9,
DSP, EFHD1, EIF3B, ELF5, EMX2, FABP1, FABP6, FABP7, FHL1, FKBP5, FNDC3B, FOSL1, GABRP, GATA3, GCH1, GCNT3, GEM, GNAS, GPC3, GPER1, GPM6B, GPX3, GRIA2, GSDME, GTSE1,
HACD1, HDDC2, HEY1, HGS, HPGD, HSD17B12, HSD17B2, HSPA1A, HSPB8, ID4, IFRD2, IL13RA2, IL17RB, IL2RG, IL32, ISG20, ITGA6, ITM2A, KANK1, KAZN, KCNJ16, KIF20A, KIT, KLF4, KLHL21,
KRT14, KRT15, KRT16, KRT17, KRT18, KRT19, KRT5, KYNU, LGALS3, LIN37, LMCD1, LMO4, LPIN1, LPL, LPP, LTF, LUM, MAGEA12, MAGEA3, MAGEA6, MAMLD1, MAOB, MAP2K6, MFGE8, MGP,
MIA, MID1, MME, MMP7, MOXD1, MREG, MT1M, MYBPC1, MYH11, NCAM1, NCOA1, NEBL, NEDD9, NES, NOP16, NPAS2, NPY1R, NRN1, OXTR, PARD3, PCDH9, PCOLCE2, PCSK1N, PDE4B, PDIA5,
PHLDA2, PITPNC1, PLAC8, PLBD1, PLCB1, PLK1, PLPP3, PMP22, PODXL, POLR2I, POSTN, PPFIBP2, PPM1H, PPP1R1A, PRAME, PROM1, PRPSAP1, PRR7, PSMB8, PSMB9, PTN, PWP1, PYGB, RBKS, RBM42,
RBMS1, RGS5, RHCG, RPP40, RRAGD, RRAS2, S100A11, S100P, SCN3A, SELENOP, SERPINA1, SERPINA3, SFN, SI, SLC26A2, SLC35G2, SLC38A1, SLC6A14, SLC7A1, SLCO4A1, SOSTDC1, SOX9, SPAG5, SPARCL1, SPP1,
SPRY2, SRPX, SSR1, STC1, STK26, STUB1, STX7, STXBP2, SYNM, TACC2, TAF10, TAP1, TBCB, TBX2, TFF1, TFPI, TGFBR3, TLE1, TLN1, TLR4, TM4SF20, TMEM158, TMPRSS11E, TPD52L1, TPX2,
TRAF4, TRIP13, TSPAN13, TUBB2A, TUBB2B, TULP3, TYMP, UBE2S, UGT2B28, USP13, VIM, VLDLR, VNN1, WEE1, WSB2, WWTR1, YES1, ZDHHC14, ZEB1, ZIC1, ZNF652, ZYX

Down-regulated or lower (246):
ABCC4, ACAA2, ACKR3, ACSM3, ADAM9, ADAP2, AHR, AK1, ALDH1A3, ALOX5, APLP2, AREG, ARG1, ARHGAP22, ATP8A1, BACE1, BASP1, BCAM, BTK, C3, C3AR1, C7, CA2, CALD1, CAPN1,
CAPZA2, CASP4, CCDC92, CCNE2, CD163, CEACAM6, CELSR1, CHCHD7, CHMP4A, CISH, CLEC11A, CLEC4A, CLEC5A, COL10A1, COL11A1, COL5A1, COL5A2, COLEC12, COMP, CPA3, CPM, CPQ, CRIP1, CSF2RB, CST6,
CTSH, CTSS, CTSV, CXCL11, CYB5A, CYP1B1, CYP51A1, CYTIP, DACT1, DCK, DDX60, DEPTOR, DHCR24, DKK3, DNAJA3, DNALI1, DPYSL3, DSC1, ECM2, EFEMP1, EPHA4, EPHB2, EREG, EVI2A, EXPH5,
F13A1, F2R, FAP, FBLN1, FBN1, FBXO11, FBXO3, FCGR2A, FCGR2B, FCGR2C, FCGR3B, FERMT1, FILIP1L, FLG, FOLR2, FOXF1, FOXO1, FPR3, FUT8, GALNT7, GAS6, GAS7, GATA6, GPR183, GPX1,
GPX2, GREM1, GSTP1, HAT1, HMGCS1, HP, HPSE, HSD11B1, IFI44L, IFIT1, IFIT3, IGFBP2, IKZF1, IL7R, INHBA, INSIG1, INSM1, IRS2, KCNK3, KLHL9, KLK10, KLK6, KLK8, LAPTM4B, LEF1,
LEPROTL1, LOX, LOXL2, LRIG1, LRRC15, LSM5, LST1, MAG, MARCKSL1, MEIS1, MEIS2, MFAP2, MMD, MOAP1, MUC16, MXRA5, MYL9, MYO1D, MYRF, NBL1, NCF4, NDUFB8, NEDD8, NEFH, NFE2L2,
NID2, NINJ2, NKX2-1, NPC2, NPR3, NR4A2, NXN, OLR1, OXA1L, PAEP, PAN2, PBX3, PCNA, PCSK6, PDGFD, PFKM, PID1, PIEZO2, PLK2, PLOD2, PLSCR3, PPP2R5E, PRKCI, PTGIS, PTGS1,
PTPN13, PTPRN2, PXMP2, RAB11FIP1, RARRES2, RASSF2, RBM3, RCBTB1, RCBTB2, RGCC, RGS1, RNASE1, RPS4Y1, RTN3, S100A8, S100A9, SAMSN1, SARAF, SC5D, SCD, SCG5, SEC23A, SELENOW, SERINC5, SFRP4,
SFTPB, SHTN1, SKP1, SLC12A8, SLC25A13, SLCO3A1, SLIT2, SNAP25, SORL1, SOX11, SPAG4, SPINK1, SPOCK1, ST3GAL5, ST6GALNAC5, STAB1, STXBP6, TAGLN, TCF21, TFPI2, TFR2, TGFBI, THBS1, THBS2, THY1,
TIPARP, TM6SF1, TM7SF2, TMEM14B, TOX3, TPSAB1, TPSB2, TREM2, TSPAN15, TYROBP, VAMP1, VAMP3, VASH1, VCAM1, VCAN, VDR, WASF1, YTHDF3, ZBED2, ZBTB10, ZNF586

Gene set: SB-408124
